Organism: Homo sapiens
Source: Enrichr library RNAseq Automatic GEO Signatures Human
Set type: genes differentially expressed between conditions of a GEO RNA-seq study

Up-regulated or higher (250):
ALDH1L2, ZMYM4, NFATC2, CSTF2T, NFIC, SMC2, KIAA1143, TRIM25, VPS41, GBA1, RNF157, MMP12, ERC1, GVINP1, DTX3L, OAS3, ARHGEF6, OAS1, ATP2B4, H6PD, ADAM19, RNF170, H1-0, HDAC4, SNX25,
POLR1A, IL2RA, INO80, TCF7, LIPH, ANXA3, ADAR, MYB, CRYBG3, SLA, MRTFB, ZFYVE26, EPAS1, IL12RB2, SACK1H, IGF2R, MOV10, TMEM131, ITPR2, SIPA1L3, CSGALNACT1, NEK3, CYP4V2, ZNF445, IL21,
HEG1, POGK, WASHC5, MCM4, HDAC7, TXK, TGFBI, PARP9, MX1, CCDC71L, IFI6, PRG4, ATP9A, GRAMD1B, TTC28, VASH1, ANKFY1, P2RY1, SAMHD1, EIF4EBP2, SELENON, GBP1, CGAS, LGALS3BP, PDE3B,
MYO5A, ORAI2, USP18, AHR, TUBA8, LRRC4C, TRIM14, LAIR1, ZKSCAN1, HGSNAT, ATP10A, PPP6R3, SPN, ATP2A3, SRSF1, ARHGAP31, POGLUT3, IRF4, SLC26A2, ZNF629, ZNFX1, LDLRAD4, KRCC1, NMI, ANTXR2,
PRDM1, DNAJC13, MGAT2, CEP112, EDEM1, STAT2, CDS2, PTPRG, KLHL5, MAT2A, PARP14, PARP4, MYO10, PRR14L, LRCH3, MAN2B2, SLC12A6, GTF2I, EPHA4, RNF213, R3HDM2, TGM2, MGLL, DDX60, PLOD2,
STRIP2, RUBCNL, SNTB1, KDM3B, DYNC1H1, TDRD7, TRIO, SPOCK1, F5, SNX19, PDPN, VDR, MAF, TECPR2, MAN1C1, TRERF1, WDR11, CPNE2, ANKRD28, AHCYL2, CBX6, HASPIN, SAMD9L, ZNF41, TAF1,
C6orf89, KBTBD11, SLC35E2B, TCAF2, PPP1R3D, PTPN14, PTPRE, ZNF512B, GPR157, SMCR8, ANKRD52, EIF2AK2, APOL6, HNRNPM, RALGAPA2, IGFBP4, DOCK9, ARHGAP25, NIBAN1, DDIT4L, GPR132, DNAJC6, ABHD15, FADS2, SEPTIN3,
DSE, EPSTI1, INSIG1, CD274, DHX9, CSNK1G1, TREML2, KCNC3, RASSF2, OAS2, RAB15, RAPGEF1, ABCA2, NT5E, DIXDC1, CBX5, GBP5, ADCY1, TMEM154, MX2, CCR4, SLC1A4, IDH1, ZNF532, SH3BP5,
MAFA, GIMAP5, PARP12, PTPN3, GRK3, TSHZ2, PLXNC1, NSD1, GLT1D1, TRIM21, TASOR, SLFN5, PALM2AKAP2, DAPP1, GBP4, DOCK8, PTPN18, HLTF, PTPRA, SAMD9, CD5, F2R, ARHGAP32, KIF3C, WNT5B,
HIPK2, FOXRED2, RANBP6, COL6A3, SMARCA2, STAT1, PIP5K1C, CASR, MAVS, APBA1, TGFBR2, ALPK2, STK38, NLRC3, LYRM2, SREBF1, PLXNB2, TBC1D5, WDFY3, MCTP2, ITPRIPL2, PEX26, HELZ2, DOCK11, KCNA3

Down-regulated or lower (250):
ABCB7, AC012314.1, AC012314.2, AC012314.3, AC012314.4, AC012314.5, AC012314.6, AC125232.1, ACBD3, ADGRG1, AHCY, APEX1, ARG2, ATF3, ATF4, ATG101, ATP5MG, ATP6V0B, BANP, BLVRB, BNIP1, BTF3, BTG3, BUD31, C19orf53,
C1orf174, CAMLG, CCNA1, CCNB1IP1, CD44, CD48, CD9, CDC20, CDK2AP2, CDKN2D, CKS1B, CKS2, CLK1, CMC2, CNBP, COX4I1, COX6A1, COX7A2L, COX7C, CUTA, CXCR3, CYB5A, DDIT3, DHPS, DNAJB2,
DUSP1, DUSP14, EEF1A1, EEF1B2, EEF1D, EEF1G, EIF1, EIF2A, EIF2B2, EIF2D, EIF3E, EIF3F, EIF3H, EIF4A2, EMC7, ENOPH1, FAU, FBL, FTH1, FTL, FUNDC2, FXR1, GADD45A, GADD45B, GCNA,
GEM, GET4, GPRC5A, GPX4, H2BC11, HIGD2A, HMGA1, HNRNPC, HSPA5, HSPA8, IER3, IGBP1, ILF2, IMPDH2, ISG15, ITM2A, KCMF1, KLHL21, LRRC42, LRRC75A, LTA4H, LYRM4, MED8, MEIS2, MICA,
MORF4L2, MRPL44, MTRNR2L11, MXI1, NACA, NEK2, NFIL3, NGRN, NME2, NOB1, NPM1, NR1D1, NUDCD2, NXT1, ODC1, OSER1, PELO, PFDN2, PFDN5, PHF1, PIM3, POLR1D, PPIB, PRRC1, PTTG1,
PYCR1, RAB13, RACK1, RAN, RASGEF1B, RGS10, RHOH, RPL10, RPL10A, RPL11, RPL12, RPL13A, RPL14, RPL15, RPL17, RPL18, RPL18A, RPL19, RPL21, RPL22, RPL22L1, RPL23, RPL23AP42, RPL24, RPL26,
RPL27, RPL27A, RPL28, RPL29, RPL3, RPL30, RPL31, RPL32, RPL34, RPL35, RPL35A, RPL36, RPL36A, RPL37, RPL37A, RPL38, RPL39, RPL4, RPL41, RPL5, RPL6, RPL7, RPL7A, RPL8, RPL9,
RPL9P8, RPLP0, RPLP1, RPLP2, RPN1, RPP21, RPS11, RPS12, RPS13, RPS14, RPS15, RPS15A, RPS16, RPS17, RPS18, RPS19, RPS2, RPS20, RPS21, RPS23, RPS24, RPS25, RPS27, RPS27A, RPS28,
RPS28P7, RPS29, RPS3, RPS3A, RPS4X, RPS5, RPS6, RPS7, RPS8, RPS9, RPSA, RTCB, SAT1, SEC13, SERTAD1, SGK1, SIAH2, SLC25A38, SMIM26, SMS, SNHG32, SNRPD2, SSR2, ST13, ST3GAL4,
STMN4, SYTL3, TBC1D3L, TMED3, TMED9, TMEM11, TMEM120A, TMEM183A, TOMM20, TOMM7, TPT1, TRMT112, TSC22D3, UBA52, UBAC2, UIMC1, UQCRB, UQCRH, VAT1, VDAC2, XBP1, YIPF2, YRDC, ZNF331, ZNF581

Gene set: Data Decidual Conditioned Medium GSE120380 1
Study: GSE120380
